Gene list: TROAP
Organism: Homo sapiens
Source: Harmonizome dataset CM4AI KOLF21J CRISPRi Gene Perturbation Atlas
Set type: gene perturbation
Association: gene-gene perturbation associations by differential expression of gene A following perturbation of gene B
Measurement: gene expression by RNA-seq
trophinin associated protein.  (NCBI Entrez Gene Database, 10024)

Increased expression (308):
ABCC9, GJB4, LMO1, TKTL1, AIFM3, KCNJ4, DSG3, FETUB, SIGLEC7, ASB17, OPRL1, GABRA6, ASPA, PBOV1, UMOD, CLEC19A, IL5RA, RASL10A, C1orf53, VWA5B2, GIP, NIPSNAP3B, SERPINA10, MAGEA3, ADIPOQ,
CD163, CELA3B, TMEM151A, SSTR1, TNFSF15, MYOM3, SP7, OR4D9, MYL7, LOC105378220, ABCA4, IL18R1, C12orf42, NWD2, SPAG6, DNAH2, LHX6, ERAP2, CD34, PITX3, VCX, MYO1G, SULT6B1, SLC39A4, PTGFR,
TPSD1, NOTUM, GUCY2F, PCDH8, CACNG1, RGPD4, KCNE4, DLL4, REP15, IL2RB, AVP, APOA1, IL4I1, OR9H1, ANGPTL8, PNMA8B, DNAAF1, CEACAM7, RSPH4A, PROX2, FCMR, KCND1, GATA3, MROH5, GDF6,
GPR83, STARD6, DEPP1, SPACA9, HJV, AGA-DT, DUSP13B, C17orf113, LOC124904542, CD8B2, OR52P1, SMIM31, CFAP73, TENT5D, CCNP, CATSPERZ, GARIN2, KASH5, ABHD15, MTMR11, CCIN, OAS3, PCDHA8, ACOT1, ACTL10,
DNMT3L, CPNE5, LBHD1, ERAS, SCARA5, P2RY8, HNF4A, SRL, TNFSF13B, TEX101, BBS5, UTS2, CELA2A, CDSN, NPFF, C1QTNF2, C1QL2, PRRT4, HSPB6, LEF1, NR1I2, NR1I3, ARHGAP4, OR8D4, HRH4,
PASD1, ZNF471, ARHGAP20, DNAJB13, RFPL1, MOS, RGS11, OXGR1, GPR12, LCN2, KLF4, SULT2A1, TCIRG1, CD53, ABCG8, SLA2, SPATA32, HHIP, GBA3, DYTN, ERICH4, GP1BB, VAX2, NPPA, EBF4,
CCDC152, CCL25, TMEM132D, CLEC4G, ALDH3B1, RANBP3L, SLA, SERPINB3, KCNA5, NPY2R, TTC22, TEX26, FCER1G, GOLGA8K, SEZ6L, CFP, CFB, ITGAM, SEL1L2, BCL2L15, MCCD1, IL11, PCDH19, SLC22A24, EMILIN1,
CATIP, PCDHA11, BEAN1, ITGA10, TH, EPHA5, CDH17, SKAP1, KPNA7, CFAP221, WNT5A, RERGL, ASAH2, RASSF10, RNF223, TRPM5, SYTL5, BCAS1, NKPD1, RTN4RL1, GPRC5A, ANGPTL5, CD80, GALNT15, PTCRA,
NELL1, GH2, GALNT5, NLRP7, TECRL, PLGLB1, FUT3, PPEF2, C5AR1, ASCL1, TMIGD3, AGR2, SULT2B1, OR14A2, PRSS51, ZNF865, SLC51A, NMRK1, PPP2R2D, ERF, CNBP, BCAS4, PERP, GLIS1, RIN3,
ATG4A, CLPSL1, SPMIP6, IL23A, CYP3A7, ENPP4, TBX22, ANKRD61, CCDC134, ACTC1, TEAD2, RNF26, CDH18, PSMD10, POLR2A, RPS27A, RSRP1, MCOLN3, TAS2R30, BCAR1, PRDM2, HPSE, TRHR, DCAF8, SLC25A29,
FAM193B, VAMP2, PDE2A, ILDR2, INO80C, RIMS3, RPS12, ARIH2, CCDC192, MICA, BOD1, GPS2, UBXN2A, SLC10A3, RPS9, TMEM44, MAP4K4, DYNLL2, UBE2I, CMC2, LAMA2, DPY19L3, DOK5, MRPS2, USP24,
EGR1, TCEAL9, SREK1IP1, MOCS3, DDT, CHD8, AUNIP, EAPP, GPR153, UQCRFS1, ELL, NDUFAF8, TXNDC9, ZNF592, RAB20, ZNF625, ZNF764, EEF1E1, TLCD4, MRPL54, ZCCHC8, FTL, TXNDC15, CA13, FAM151B,
SETD1A, RPL5, PRRC2B, CLK1, HNRNPH2, DNM2, RPL39, UBE2D2

Decreased expression (112):
- SFXN3 (sideroflexin 3)
- CASR (calcium sensing receptor)
- ACAN (aggrecan)
- LYNX1 (Ly6/neurotoxin 1)
- FAM43A (family with sequence similarity 43 member A)
- PEX12 (peroxisomal biogenesis factor 12)
- SPTBN5 (spectrin beta, non-erythrocytic 5)
- SRRM5 (serine/arginine repetitive matrix 5)
- FAM133A (family with sequence similarity 133 member A)
- CMKLR1 (chemerin chemokine-like receptor 1)
- PNMT (phenylethanolamine N-methyltransferase)
- KCTD4 (potassium channel tetramerization domain containing 4)
- FER1L6 (fer-1 like family member 6)
- COL7A1 (collagen type VII alpha 1 chain)
- HAUS7 (HAUS augmin like complex subunit 7)
- OXTR (oxytocin receptor)
- LBP (lipopolysaccharide binding protein)
- SH3RF2 (SH3 domain containing ring finger 2)
- SPNS2 (SPNS lysolipid transporter 2, sphingosine-1-phosphate)
- TRDN (triadin)
- C11orf52 (chromosome 11 open reading frame 52)
- CYP2A13 (cytochrome P450 family 2 subfamily A member 13)
- DNAJC5G (DnaJ heat shock protein family (Hsp40) member C5 gamma)
- PRH1-TAS2R14 (PRH1-TAS2R14 readthrough)
- ANKRD65 (ankyrin repeat domain 65)
- OXSM (3-oxoacyl-ACP synthase, mitochondrial)
- ACTL6B (actin like 6B)
- LPIN3 (lipin 3)
- POM121L2 (POM121 transmembrane nucleoporin like 2)
- GABRR1 (gamma-aminobutyric acid type A receptor subunit rho1)
- TMEM238L (transmembrane protein 238 like)
- RASL11A (RAS like family 11 member A)
- HNMT (histamine N-methyltransferase)
- MORN5 (MORN repeat containing 5)
- CNR2 (cannabinoid receptor 2)
- TEX53 (testis expressed 53)
- SEC61A2 (SEC61 translocon subunit alpha 2)
- OLFML1 (olfactomedin like 1)
- ENKUR (enkurin, TRPC channel interacting protein)
- PIH1D2 (PIH1 domain containing 2)
- SLC6A11 (solute carrier family 6 member 11)
- FOXJ3 (forkhead box J3)
- KIAA1328 (KIAA1328)
- RGS14 (regulator of G protein signaling 14)
- CACNG5 (calcium voltage-gated channel auxiliary subunit gamma 5)
- MALL (mal, T cell differentiation protein like)
- SSNA1 (SS nuclear autoantigen 1)
- KRIT1 (KRIT1 ankyrin repeat containing)
- RNF13 (ring finger protein 13)
- KANTR (KANTR integral membrane protein)
- STARD8 (StAR related lipid transfer domain containing 8)
- C5orf58 (chromosome 5 open reading frame 58)
- HTR2B (5-hydroxytryptamine receptor 2B)
- FRS3 (fibroblast growth factor receptor substrate 3)
- IFIT1 (interferon induced protein with tetratricopeptide repeats 1)
- GUCA1B (guanylate cyclase activator 1B)
- CDH20 (cadherin 20)
- C19orf18 (chromosome 19 open reading frame 18)
- NPRL3 (NPR3 like, GATOR1 complex subunit)
- ZSWIM8 (zinc finger SWIM-type containing 8)
- CRMP1 (collapsin response mediator protein 1)
- SCFD1 (sec1 family domain containing 1)
- SOD3 (superoxide dismutase 3)
- ACVR1 (activin A receptor type 1)
- RASGRP3 (RAS guanyl releasing protein 3)
- REC114 (REC114 meiotic recombination protein)
- NXNL2 (nucleoredoxin like 2)
- ZNF514 (zinc finger protein 514)
- CELSR2 (cadherin EGF LAG seven-pass G-type receptor 2)
- TIFA (TRAF interacting protein with forkhead associated domain)
- PGBD2 (piggyBac transposable element derived 2)
- HLA-DQB1 (major histocompatibility complex, class II, DQ beta 1)
- ABHD14A (abhydrolase domain containing 14A)
- ZNF563 (zinc finger protein 563)
- NUDT5 (nudix hydrolase 5)
- ZYX (zyxin)
- TMX2 (thioredoxin related transmembrane protein 2)
- FOXO1 (forkhead box O1)
- COLQ (collagen like tail subunit of asymmetric acetylcholinesterase)
- CPEB2 (cytoplasmic polyadenylation element binding protein 2)
- PRKAG1 (protein kinase AMP-activated non-catalytic subunit gamma 1)
- MKRN2 (makorin ring finger protein 2)
- ZNF827 (zinc finger protein 827)
- THAP1 (THAP domain containing 1)
- WBP4 (WW domain binding protein 4)
- ULK2 (unc-51 like autophagy activating kinase 2)
- GSAP (gamma-secretase activating protein)
- TROAP (trophinin associated protein)
- COQ9 (coenzyme Q9)
- LARP4B (La ribonucleoprotein 4B)
- ANKS1A (ankyrin repeat and sterile alpha motif domain containing 1A)
- AIF1L (allograft inflammatory factor 1 like)
- WARS1 (tryptophanyl-tRNA synthetase 1)
- RIT1 (Ras like without CAAX 1)
- TRMT2B (tRNA methyltransferase 2B)
- MAP2K3 (mitogen-activated protein kinase kinase 3)
- BUB1 (BUB1 mitotic checkpoint serine/threonine kinase)
- WDR25 (WD repeat domain 25)
- MAPT (microtubule associated protein tau)
- DLG2 (discs large MAGUK scaffold protein 2)
- MANSC1 (MANSC domain containing 1)
- MRS2 (magnesium transporter MRS2)
- TARS1 (threonyl-tRNA synthetase 1)
- WASF2 (WASP family member 2)
- EFHC1 (EF-hand domain containing 1)
- ARSJ (arylsulfatase family member J)
- MED6 (mediator complex subunit 6)
- RBM6 (RNA binding motif protein 6)
- ADAMTS20 (ADAM metallopeptidase with thrombospondin type 1 motif 20)
- GDPD1 (glycerophosphodiester phosphodiesterase domain containing 1)
- CDKAL1 (CDKAL1 threonylcarbamoyladenosine tRNA methylthiotransferase)
- CCDC97 (coiled-coil domain containing 97)
